Organism: Homo sapiens
Source: BioGRID ORCS
Library: Human Improved Genome-wide Knockout CRISPR Library (CRISPRn, knockout, Cas9)
Format: Pool, negative selection
Genes scored: 17995
Analysis: MaGeCK
Hit criterion: Score.3 (FDR) < 0.05
Study: Chai AWY (2020), PMID 32990596

Hits (554):
CENPM SF3B5 PPP1R8 CTDP1 H2BC9 CDC27 ATP6V1G1 TUT1 XAB2 TRAPPC8 LUC7L3 SBDS COPB1 TSR2 ALG2 PHAX MEPCE SNU13 PPIL2 TUBB RPS19 MCM7 CDC45 RPL8 SEC61A1
EIF1AX SMU1 LAS1L ATP6V1A SMARCB1 KIF18A THOC2 PLK1 SEC13 RAN NARS1 CDC20 WDR33 ZPR1 RANGAP1 PUF60 POLR3K SNRPD1 PRPF38A ZBTB35 MED27 CRCP GSPT1 SRSF7 H2BC4
SPDL1 PSMB2 LSM7 RPS12 COPA ANKLE2 SF3A1 PSMB3 THOC3 NEDD8 IGBP1 INTS9 TICRR NCAPG PPIL4 DDOST RRM1 USP39 POLR2A RPL36 COPS5 CCT3 SART3 SMC4 TXNL4A
RBBP6 UBE2C SRSF1 YRDC RPL13 EIF1 TAF6 CDC23 SUPT5H ANAPC10 NKAP SRPRA DHX8 PSMC4 KIF23 THOC5 POLR2B POLR2L RRM2 TPI1 CCND1 POLR3A PTPN23 H2AC14 ERCC3
UBR4 RPA3 RPL37A HTATSF1 SNRPF FAAP24 VPS25 SENP6 POLR3H CHMP7 U2AF1 ELOB POLR2F PSMA2 CFAP298 PHB2 SACM1L NSL1 ANAPC4 BRF1 RPS11 PSMD3 DCTN5 SUPT6H GRWD1
WDR77 NIFK LONP1 TINF2 NUDT21 KIF11 NUP88 VCP TBCB INTS10 NOP58 PSMC6 OGT UFD1 PSMB4 PRMT5 SAE1 PAFAH1B1 SNUPN ORC6 ALG1 LSM4 INCENP ERH SAP18
NUP214 PSMD2 RBMX GNL3 CEP192 PCNA RPA1 ANAPC1 SIN3A ATP6V0C HIRA CSE1L DDX47 PRELID3B SF3B6 ERCC2 RPL27A SDE2 PSMA7 EIF3D UBA52 XRN1 GPN2 SF3B3 EFL1
FARSB TUBA1B HAUS7 ACTR1A MDN1 ARMC7 PSMG4 SNRPD3 SRSF2 RPS20 MED24 DDX41 RPS9 NCAPH2 U2SURP ATP5F1A RABGGTB EEF2 CDC16 GPN1 NSF POLR3E INTS11 DDX56 NELFCD
RUVBL2 RNF20 URI1 RPL18A CPSF3 GINS1 CSNK1A1 MAT2A WDHD1 CCNK QARS1 RNF31 SF1 CFLAR PHB1 NUS1 UTP20 EIF6 PSMD11 RPL15 ATP2A2 PHF5A RBBP4 RPL23 H2BC6
SYMPK COPS2 CAPZB TTC27 PCF11 NUP93 PRPF19 THRAP3 SMG7 MCM2 KARS1 RBX1 ZBTB11 SNRPD2 ARPC4 ZMAT5 AQR TUBGCP6 NAA50 PPP2CA TIMM44 TRAPPC3 RHEB USP8 MYC
SRSF3 ATP6V1B2 EIF4A3 SNRNP25 PCBP1 ATP6V0B SNRNP70 CENPA RBM17 PSMC3 AAMP ZMAT2 MCM4 UBL5 ABCD1 STEEP1 PYROXD1 ANAPC2 RTF2 MCM3AP KIN VIRMA BIRC5 RPP25L EIF4E
PFDN6 MAD2L2 POLD1 TYMS CDC5L HNRNPL DTYMK CCDC51 ATP13A1 POLR1F GTF2E2 MOCS3 RPS3 NUP155 NCAPD3 PRIM1 XRCC6 POLR2D CCT4 CHEK1 SYF2 MED11 FBXO7 CSNK2B PRMT1
MAD2L1 RBM25 ELP2 DUT RBM5 IKBKG MCM5 SETD2 DHX36 GINS4 DYNC1H1 TPR CPSF6 GINS3 POLR2I HSPA9 H3C14 MED28 DKC1 PSMG3 DDX20 H2BC5 SRP19 HJURP INTS15
MED12 SMG6 EXOSC6 SNRNP35 TRAPPC2 PSMD13 XRCC5 SDAD1 EIF3F SPC24 TUBA1C MED4 VPS28 PELO CIT WDR70 PSMD1 PSMA3 CCT7 PTPN11 VPS4A H2AC15 CENPW UBE2S DPM2
NAPA IK PSMA1 TSG101 PNPT1 AKIRIN2 IMP3 SNF8 ALG13 DNM2 CDC26 SKIC8 RPS23 PAM16 SMC6 SNRNP27 TUBGCP2 PKMYT1 EEFSEC CCT8 RPL19 CDK1 SNRPB IPO11 BCLAF1
ASCC1 ABCB7 BRF2 TOP1 ARIH1 DYNC1I2 CHMP2A IARS1 RPA2 NUP43 NPLOC4 SRCAP DHDDS TSLIG1 PGAM1 DCTN2 HNRNPK ZZZ3 SLF1 WTAP KPNB1 CDT1 COPS6 EIF3A SHQ1
RPS14 SRP9 POLR3B ICE1 MCM6 TOPBP1 MED30 ABCE1 XPO5 ZNF407 TOP2A PEX5 UBAP1 BUD13 SETD1A H3C13 ARCN1 RPS8 USP7 JMJD6 GPKOW TOMM22 ZWINT RTCB SPRTN
EIF3E CMPK1 PCID2 EIF2S1 MED20 UBE2I CDC73 PSMA4 RPLP1 EXOSC3 HAUS4 PRELID1 HAUS5 ATR NCBP2 AATF PGK1 MED23 RPP38 TBC1D3F RPS7 NUDC SPOUT1 CDC123 LARS1
CIAO1 EIF3B RPL11 SRSF11 CCT5 MED17 HCFC1 TAFAZZIN XPOT AARS1 SS18L2 HAUS6 POLE CDK11A MTREX CENPT ELP3 PSMD14 SKP1 NXF1 GTF2B RPS5 RAB6A CCT2 NDC80
NIP7 CLNS1A DYNLRB1 SNAPC1 CKAP5 SLC35B1 LTV1 CDC7 RNMT RHOQ RPL18 RNGTT MAK16 RPS18 PNN RPS15A POLD2 RPL30 GTF3C3 FAU POLA1 COPE STAG2 SRP14 H2BC15
GTPBP4 INTS6 SLC39A7 RPP21 RPL27 EIF2S2 ANAPC11 PRPF4 RPL5 RPL4 MCM3 INTS8 NCBP1 RPLP0 SRF NFKBIE RBBP8 PRPF40A CDC6 PMF1-BGLAP RPL14 LTO1 TOMM40 ELL HARS1
GMPPB VPS52 FNTA TXN COPB2 WDR18 RPL31 ATP6V0D1 POP5 ANAPC5 SNAPC2 TAF1A MARCHF5 INO80 H2BC8 HNRNPC RPL3 WDR75 BCL2L2-PABPN1 CUL3 RPLP2 RPL36A EIF4A1 H2AC18 DAD1
H2AC16 RGPD6 RPL23A LSM3

Screen: Cell-essential genes in ORL-166
Authors screened for genes whose KO resulted in decreased fitness in this oral squamous carcinoma cell line
Cells: ORL-166 (Oral Squamous Cell Carcinoma Cell Line)
Setup: Timecourse, 18 Days
Phenotype: cell proliferation
